Sunitinib_NCI-H2347
Homo sapiens, Harmonizome dataset Tahoe Therapeutics Tahoe 100M Perturbation Atlas

Sunitinib perturbation in NCI-H2347 cell line (Tahoe Therapeutics)

Set type: drug perturbation
Association: gene-drug perturbation associations by differential expression of gene following drug perturbation
Measurement: gene expression by RNA-seq

Increased expression (100):
UBC, HSP90B1, HSPA5, HSP90AB1, NPM1, ASPH, POTEF, MYH9, APLP2, EEF2, PABPC1, ENO1, PCBP2, FN1, DSCAM, HSP90AA1, CALR, CANX, RPS27A, HMGB2, CTNNB1, AHNAK, HNRNPA1, TPM3, HNRNPA2B1,
LDHA, CTNNA1, EEF1A1, TOP2A, NAMPT, MYL6, PKM, DNAJC5, LAMC2, SET, ATP1B1, HNRNPDL, RPS3, EIF4G2, KRT7, PDIA4, NAP1L1, APP, HSPA8, PLEC, FNDC3B, TBL1XR1, PDIA6, DCBLD2, FXR1,
TNIP1, HNRNPC, PPP1R15A, ELF3, MSN, ITGB1, CALU, S100A6, PRRC2C, RACK1, NUCKS1, RAD21, MAL2, RPL23, HDGF, P4HB, EEF1G, PTMA, PAPOLA, HSPA9, G0S2, PTP4A2, ARRDC3, BHLHE40, TOP1,
YTHDC1, TFG, SFPQ, KRT8, ADAM9, SPTBN1, HNRNPU, DYRK1A, PLAU, HNRNPM, ANXA2, FLNA, RHOA, CAPN2, NFKBIA, MAP4K4, SUPT5H, SMG7, DIAPH1, EPCAM, YBX1, DDIT4, CSDE1, EIF4A2, RPL3

Decreased expression (100):
RPL35A, FTL, ACTG1, GAPDH, TPT1, EXT1, LPP, ITGA2, FBXO32, EFNA5, RPLP1, SOX4, IGFBP3, ISG15, LIMCH1, WSB1, RPL34, CSTB, HLA-B, IFI6, IFI27, IFI16, MT2A, RPS21, RPS29,
TANC2, S100A9, F3, SAMD4A, SMURF1, S100A10, ZBTB20, RPS19, AP3B1, RPLP2, IFITM3, TMEM165, EIF1, IFITM1, RAI14, RPL38, FRMD5, RNF213, LMO7, ARHGEF3, INPP4B, MX2, MAP3K13, RASAL2, CAVIN1,
MYO1E, ITCH, HLA-A, RPS6, RALGPS2, CD2AP, PPP2R3A, FBXO34, NPEPPS, CRABP2, RPS23, RPL32, PARP14, MDK, TMSB10, IFIT3, CCND1, VCL, BASP1, RBM47, MACC1, LGALS1, MAML2, CDCP1, BMPR2,
RRBP1, ARPC1A, UBAP1, ABCA1, PALLD, FNIP1, STAT1, IFIT2, ARHGAP20, SERPINB1, LY6E, ETV6, SEC22A, SPATS2L, SEMA4B, CTSD, IFIH1, DDX60, TIMP2, MCU, PLSCR1, FBXL20, PAG1, IRF2BP2, RAB7A
